CRCGN014_HEPG2_24H:P01
Homo sapiens, Harmonizome dataset Carcinogenome Chemical Perturbation Carcinogenicity Signatures

geldanamycin 20.0 um perturbation at 24 h in HEPG2 (Carcinogenome)

Set type: small molecule perturbation
Association: gene-small molecule perturbation associations by differential expression of gene following small molecule perturbation
Measurement: gene expression by L1000 assay

Increased expression (1000):
P4HA2 H2BC21 CDPF1 CYTH1 E2F2 KLHL21 ADGRE5 CDK7 PLCB3 BCL7B C2CD2 HERC6 ADRB2 HSPB1 NR1H2 ABL1 TIMP2 ABCC5 CASS4 FOXO4 KCNAB3 GPATCH8 BNIP3L LOC122526780 ZNF589
ETV3 CEP97 TIAM1 GNAI1 FRS2 RELB TXNL4B PSMD9 PPARG SLC27A3 UBE2L6 NEUROG3 CABP5 MCHR1 IKZF4 DUSP14 NTN1 TBXA2R ASB7 H2BC12 SOX1 FOXN1 P4HTM DYNLT3 PPP2R5E
BPHL SEC14L4 NCOA3 MICALL1 HDAC2 GAN NKX2-8 MAP7 GFI1B RFX3 UBQLN2 PEX11A KDM5A PPP2R5A USP7 VN1R1 B3GALT5 GPR50 KCNK1 FOXD2 ZSCAN2 RAB27B SACM1L ABHD6 FBXO7
FOXE3 YIF1B INSL6 GRIK4 GLRA1 PRKCE JPH2 AGL SHB POU3F4 SQOR ZIC4 RHD SLC26A1 FBXO22 S1PR5 BBX F11R GPR173 DNAAF8 FAM120C HRH2 DOT1L HERC3 TEX28
NOX3 KLRC1 ADAMTS8 DCAF1 FAM204A AFF3 SCT FAM20B KLHL36 SPATA17 SH2D3C TBX4 POU1F1 AMDHD2 PRCP NUDT13 LCN2 NEU2 CHRNE PPIAL4H ZBTB39 FOXB1 FGF8 HOXA2 NR3C1
AIRE ZBTB7C SLC52A1 PF4V1 EGF RXFP3 CNGA1 BIRC2 BZW2 OMP CD160 CASZ1 PRDM9 SPACA1 CFAP68 KRT12 IKZF2 PHAF1 IL4 TRAIP CABP2 ADAMTSL4 VCPIP1 KLRC3 TAS2R7
IL3 IRGC CLDN14 SHH ACOXL CHERP KCNQ4 OPN1SW AVPR1A ACADSB SLC35F5 FOXD3 NFKBIE TM9SF2 FETUB SLC6A9 C5AR2 LINS1 GP5 TRAM2 NDUFAF5 GPER1 IL17F CAPN11 PHLPP1
PPP4R3B FGF16 CFAP43 OR2W1 GNRH1 GABPA MC3R WRNIP1 RPP38 TSPO2 ANGPT1 SSTR5 ALX4 RAD21L1 FASLG PAX9 H1-5 PDE12 LGALS13 NTN3 AVPR1B SGCA FSHR HDGFL3 RRS1
MMP26 EMC10 PAQR5 CDH20 HRH4 BMP3 ST8SIA2 RAB11FIP1 ADCYAP1R1 TMEM109 DCAF13 OPRL1 KCNA4 DRD3 ASIC2 TWF2 XCR1 TULP1 B4GALT4 NECTIN1 POU4F3 TFDP3 PCDHGA11 HNRNPUL2 GSTZ1
SRC DGKQ WIPF2 CYSLTR1 CYLD YPEL5 GJA5 KLF8 BCO1 POU6F2 GP6 TESPA1 MED25 NPBWR2 CNTN5 MMAB GABRG3 CAB39 HCRT LCOR ONECUT1 IL22 BCL2L11 PAK4 KCNV2
OR2B6 KIAA0513 NPVF LINC02854 PHF13 AP4E1 TXNIP QSER1 SLC2A4 MYF6 SPTLC2 SPOCK3 PARP11 MAGEC3 CHRND HS3ST3B1 SEMA3D FBXW10B STX17 TRIM49B AMELX TMLHE RASL12 H4C7 LIM2
KIF24 TEF PZP SPATA31A3 PRH1-TAS2R14 ATG14 VAV3 FSCN2 TXK TLR6 NCR1 SPICE1 LBX1 VHL ANKS1B TMEM156 TBR1 NHERF2 ZNF442 HCN4 FLT3LG NR6A1 MTUS2 TRDMT1 KSR1
KRT3 PAPOLB MMP25 POU3F3 PKD2L2 GALR2 AANAT LRRC3 TSSK1B APOBEC3F KLF3 CTAGE1 IFNA2 WDR48 PDCD1 PLEKHH3 P2RX2 CMKLR1 TATDN2 TNRC6B MTRF1L MTNR1B OR2J2 TIGD6 IKZF1
TEC IL2 CHD6 DLL3 LMAN1L OR7A10 OCM2 SLITRK2 KCNC3 RAVER2 GLP2R ADGRB1 DUOX1 OR10H2 UCP1 ZNF254 PRKN CCDC69 SUV39H2 DNAI2 TRAFD1 CDH9 HTR1E MTMR10 ANKMY1
OR2F2 SLC5A4 OR11A1 TAB1 PTTG2 TRPC3 FBXO40 CENPO GNAT2 PHEX IMPG2 F2RL2 FBXO24 IQSEC2 ZBTB33 MAP3K13 GABRA3 GADD45G CD244 KCNE1 TUBA8 ATP1B1 GLRA3 H2BC14 TEX12
CD226 FOXL1 KLF13 CRYBA1 ELK4 MACO1 HMHB1 ZNF507 SPIN2A ARHGAP6 CDKL5 AHDC1 GPR63 SSTR1 GPR25 PTK2 RNASEL KLRD1 ZNF16 DCAF4 ADRB3 ENTPD2 ZZEF1 GNAT3 CNOT8
CRYBB1 PLS1 SPAG8 IAPP ZBTB3 GOLT1B NMBR GRIA4 PRDM8 MYOD1 GP9 SLC9A3 PDE6A RFX4 MAGEB3 IFNA8 SOD1 CSH2 PKLR CDC14A AMHR2 PIAS2 SPO11 PRDM16 ANP32D
SLC5A2 KNL1 ADAM18 KRTAP1-3 KRT35 SYN3 RAB40A ZFR2 GPRC5D GOLGA6B TLR3 PARP1 HAPSTR1 HCRTR1 SCRT1 CIRSR PHF14 A4GALT MPIG6B OR1E2 OR1D4 S100A5 HLA-DRA FUT5 OR2B2
EFNA2 TRPM8 ADRB1 RPE65 DDHD2 MYH4 GTF2IRD2B GRM7 CIAO3 CDON H1-2 FN3K COQ8B ELOA2 ZNF675 PBOV1 TAAR5 ARR3 TACR3 SMIM8 ASB4 LPAR4 SMAD3 ADRA1D ZNF471
MROH9 DNAJC28 ZNF835 CCL16 SH3TC2 COL19A1 GEMIN7 AMN NOSIP KCNK13 GRWD1 PACSIN3 CER1 STMN3 KRT9 NMUR1 ZNF154 RAB30 LMTK2 GTF2A1 PDZD7 RYBP ETV2 KCNJ10 TRPC7
MIMS2 ADAMTS20 PPEF2 IRX4 IL12B PITPNM3 LYRM9 LRIT1 LSM14B ZNF674 HOXA6 TESK2 MTMR7 OR1A2 LRPAP1 MLNR SLC25A30 PHF2 PCDHGA9 DLK2 PARD6B PAX4 MRTFA TAS2R13 DLGAP1
MYEF2 OLAH PURG TTC21B METTL16 SIGLEC8 IFNA6 GHRHR RFPL1 NRDE2 SLC35A3 CA3 PDE11A GNRHR OR2J3 CLPTM1 GABRB2 HTR3B AMBN PPP4R4 MAP3K14 TRMT9B PPARGC1B CRYBA4 FZD7
ERN1 MAPK4 TAF15 KRTAP2-3 TAS2R9 ST3GAL5 OR7C1 BAIAP3 ZNF234 ZNF221 TLL1 GUCY2F BLCAP WNT7B HUNK INPP4B PLA2G3 CCDC144A DLX6 HHLA2 PGR MYH7 TIMM22 CT55 ATXN3L
GRIN2B MMP1 BAHD1 SP8 GPLD1 ROS1 GRIN2D ADRA1B ALX3 KCNJ14 PCDHA6 IKZF3 MYO10 PTPN21 PSPN NR1I3 CYP2F1 ADAM28 STYK1 TBL1Y HTR1D AOC2 GPATCH2L ULBP1 GLP1R
EEIG1 NPHP1 BMP15 LHX6 B3GALT1 ASTN2 MFAP3L OR7A17 MCF2L2 DSTYK USH2A SLC5A7 POMT2 TNNT3 PTGS2 OR7E24 MAPKAPK5 FOXJ2 MSH4 SDK2 HIC2 MAGIX MNS1 MGAM2 ATF6B
SEMA6C IL26 HTR7 ADRA1A CDY1 ATP2C1 CACNA1E SEC14L3 HROB EED ALOXE3 INSRR TMCC2 TSHB APOL5 RUNX2 FBXO11 P2RX1 ADAMTS13 PAX7 CCDC121 CYP19A1 TBCEL TBX5 ZNF516
PDK4 MC5R ZFX GYPE ADCY10 RAPSN TLX3 PKP1 MASP1 MSTN NIPAL3 ANO10 SYNPO2L SMAD4 SLC30A10 ACACA TMEM127 SUSD5 RAD51B DDI2 USP6NL IL9 TMEM212 RPL3L NEUROG2
ATXN7L1 MAP4 TAF7L RHCE PLD2 MTNR1A USP53 CAPN1 TRAF3IP2 XPO7 DYRK1A RNF17 PBXIP1 SPTA1 ANGPT4 EVC OPRM1 LCN1 CACNA1C TSC22D3 VENTX CREBBP SLC6A11 PAX3 ZNF157
BMP10 ZNF236 CAB39L CFAP46 OR1G1 C6orf89 HOXB8 FBRS KAT6B IL18RAP OR5I1 SCN10A SYTL3 IFNA5 MPL PDE6C KLRC4 NRG2 UST CHRNA4 TMEM50A ERMAP CRYGA CCDC9 DMPK
OSGIN1 HSFX2 KCNH1 NEURL1 CNGB1 H1-1 LIFR ABI1 SIGLEC6 PRAMEF13 BTNL2 GSC2 RDH8 H3-4 LUZP2 ADGB TRPC5 JAK3 MAST2 CASQ1 BRF2 GUCY2D FOXH1 RGL4 OR1E1
PRDM12 NR2C2 KRTAP9-9 ARK2N HOXD13 PLSCR2 CBARP BAD RFX1 MS4A2 CLXN TRIM31 CACNA1S IFNW1 IL12RB1 GPR39 MYH15 ARHGAP28 OVOL3 TRDN FAM135A TLL2 PYGM TREX2 ZNF391
CCDC134 TNP2 HOXA10 HS3ST1 ELAC1 DNMT3L CCDC81 HYAL4 GNG13 F13B OR3A1 ATF7 CABP1 CFAP69 GUCA1ANB-GUCA1A MYH2 CDKL1 HSF2 UTF1 H2BC17 FRAS1 CWH43 CNPY3-GNMT CYTH3 IFT54
PCDH11X OR52A1 OPRD1 LRP1B VPS50 TSGA10 LOC100996750 HBP1 SSTR3 A4GNT IBSP CYSLTR2 BICRA KCNB2 ATP1B4 ASIC3 GMEB2 NPY4R2 MFSD6 EMD PPARA ITGA2B VIPR2 EXOG SPI1
OTUD7B TTC22 LBR GRM5 AKAP13 FEZF2 TDRKH PTGIR RB1CC1 HTR6 GEMIN8 NOVA2 CEMP1 LOC124906280 NR5A1 CRHR2 ABCB11 GP2 ZNF214 GTPBP10 KLHL11 AKAP6 PLEKHA2 VRTN IPO8
REM1 GPR45 TMEM40 EYA3 NME8 CNTNAP3B DIO2 GNGT1 IL18BP RGPD1 AGAP2 OSBPL7 PRDM1 NPFF EPB41L4A IL12A DTNB PYGO1 MXD4 ZNF780B AVPR2 ADAM20 CYTH4 HEYL IFNA1
TP73 LILRB5 CHRNB4 PF4 PRKCD SLC67A2 COBLL1 SETD2 OR2H1 ZNF493 TAB2 IMPG1 STIM1 LMX1B CASP10 NUP214 JPH3 ASCL2 P2RY10 CIBAR1 TMBIM1 ADGRG3 CFAP410 PCDHA2 PSMD11
DGKE EDDM3B MAP1LC3B TUFT1 GRTP1 BMP8B MCF2 FOXP3 GCGR ZNF81 TAF4B MXD1 ZNF80 TMEM143 GPR162 HNF4G GPT H2AC4 LFNG CACNG1 ZNF440 CLPX TRHR PLA2G2F ATP8B3
CHRFAM7A CCDC70 HOXD12 CCKBR GP1BA ADAM30 PIK3R5 CCNO CIITA MOGAT3 KIR3DL1 CPT1A AFDN CRYGB CNPY3 PCDHGA1 VPS53 LAMB4 CHRM5 MYH1 CALCR MLLT1 TMEM100 PDE7B ZNF585B
THAP9 GJB5 OR10C1 SSX1 HR LRRC14 PYHIN1 ZXDB NTRK1 ALPP PCDHB1 ZNF365 GSTA1 NALF1 EYA1 UGT2B4 TEX13A TRIM10 BCL9 IFNA16 PITX3 DOC2B EPHA5 GHR SLC17A4
GPR85 EPN3 CFAP44 H2BC3 ABO GCM2 ZNF75D GCNT4 FAM124B KLHL1 MRLN COLQ PPP1R3A ATP2A2 CGB8 IGF1R ST7L NKX6-1 SPATA6L LNPEP P2RY4 TBKBP1 INSL5 CDX4 DIAPH3

Decreased expression (646):
ZDHHC6 GALE TIMM9 PPP2R3C SLC5A6 TUBB6 POLR2I DSG2 C2CD5 MRPL12 CHMP4B CCDC86 DPH2 SCAND1 NIT1 SLC2A6 DUSP6 CNDP2 CETN3 ETFB TRIB3 ASCC3 IER3 TSPAN4 STUB1
MRPS16 SKIC2 CDC20 GDF15 ITFG1 ITGAE DNAJA3 RBM15B THAP11 RPS4Y1 ELAC2 HSD17B11 HEATR1 LDHD ANKRD10 MRPS2 INTS3 RUVBL1 NLRP2B KDM3A TRIB1 SLC25A13 COG4 NIPSNAP1 ABCB6
CCNB1 PEG10 FABP5 HMGA2 KHDC4 PAFAH1B3 ACOD1 DDB2 MYC GNPDA1 TCFL5 IARS2 LSM6 STX4 ARFIP2 PIK3R4 TOPBP1 CDK4 HACD3 TCERG1 PSMG1 PSRC1 RXYLT1 AK6 STAMBP
TLCD3A NT5DC2 OGFOD1 PREB COG7 TIMM10 PTPRK COQ9 PYCR1 MEA1 NENF IPO4 MRTO4 TOR1A PMM2 TXLNA ADO DFFA GEMIN6 ABCE1 FBXL12 MRPS33 IFRD2 CDC25B DECR1
CDKN1B SPDL1 PEX10 CDK1 CRK DHX29 SERPINE1 EXOSC8 POLE2 HERPUD1 MRPL3 UBE3C FAM216A ICAM1 PLS3 COG2 COA4 MRPS7 TOMM6 TNFRSF21 ZMIZ1 ZNF593 MTHFD1 THTPA ITGB1BP1
COA3 MRPL23 PCCB ACADM BCKDK NOC3L SRMS POLR3K AURKB NHP2 ATIC MRPL17 DUSP11 TRAPPC12 DSN1 ZBTB35 PUS1 RRP12 GTF2H1 NVL DUS1L UBE2A LCMT2 NUP62 PMS1
TMEM147 SLC4A2 LYSET TIMM10B DAPL1 HRAS MORC2 MAPK13 MTMR11 PAM16 SLC38A10 MYL6B PPCS MCAT SLC35B1 ZW10 NDUFAF3 YME1L1 PDCD11 NABP2 UFM1 NUP93 DCK HNRNPAB GPX4
WDR12 STAT1 PDF IBTK PLK1 FOSL1 CDKN3 WDR18 TIMCC STAP2 PUM3 PEPD GMPPB EIF2B4 CCNA2 FAAP100 PCNA AKAP11 TIMM13 CDK2 RPS27L CD320 DENND10 FAIM TUFM
BCS1L CYBC1 CBR1 ATP5PD SLC7A5 FOXK2 FLCN NFU1 WDR3 SLC67A1 CCDC90B SPG21 ENOPH1 BYSL TOP2A YRDC CCDC51 LSM5 EGR1 NARS2 GEMIN2 CHEK1 OXLD1 AGMAT SEH1L
MTX2 MSANTD2 MPV17 POLR3E MACF1 FIS1 NDUFS7 MSH5 ZMYM4 TMEM208 BAZ1A NFKBIA CCDC85B GINS1 SMARCAL1 MAT2A RPL26L1 NCAPG2 RIC8A POLD4 RAP1GAP DDX19A NDUFA3 EXO1 VAC14
PHLDA2 MRPS17 MTCH2 TRIM27 ACY1 CDC7 RPRD1A GSTM2 ZWILCH ARHGAP1 EEF1E1 FKBP3 VMP1 SCCPDH MUS81 AKR7A2 DDX41 MINPP1 PLEKHJ1 AKAP12 NGRN FEN1 SUMF2 SMCO4 TTI1
SLC25A11 NDUFS8 GLRX2 TSNAX UQCC1 CDCA8 AIMP2 MRPL33 SUCLA2 RFC2 UQCR10 MRPL58 FARSA IDE FIBP VAT1 SPAG4 TTC4 SLC30A9 NDUFC1 KCTD15 EMC9 PXMP2 GFUS TRIP6
RPL36 ZBED5 UTP25 ZWINT EIF2S1 MAD2L1 CTPS1 MCTS1 ARHGDIA MYCBP HGS DVL1 NACC2 PUS7 NPLOC4 FANCI APPBP2 ASPM PIGP ZNF638 ANXA5 STMN2 DPP8 STK25 DNAJC13
POLR2L AK8 SMC6 EIF3I CPNE3 GGPS1 LUM TIMM8B NOX4 GATB RRP9 TFPT TLR4 ALG6 SPHK1 SYNGR3 ANAPC1 CADM1 NELFE MRPL57 NOP16 BNC2 SEC23A SRSF7 PFAS
DIXDC1 MYBL2 RAB5IF LIF PAGR1 CDC45 PLSCR1 TMEM258 CSTF3 WSB2 NEFM FTSJ1 ZMPSTE24 GTF3A NUTF2 PCBD1 PNN GAMT NME6 PLIN3 AMZ2 DHX30 QTRT1 POGK MYH10
DENND4B SURF2 LYRM2 ADSS2 MTIF2 TSR1 DARS2 ZNF200 BEX2 NUP42 NUP85 SLC35G2 ZNF146 HSD17B12 MTG1 VARS1 TCEAL9 MAPK9 BUB1B SSBP1 MTO1 NDUFAF4 EIF6 INTS6 MYG1
PPID NUDC BRCA1 PALB2 ABHD11 DHRS4 GTF2E1 TAF9 GPS1 UCHL3 HOOK3 TRIP13 CEP55 UROS COMMD8 CCNB2 NDUFB4 KRIT1 RNF128 BOLA2B DHFR PTS HIRIP3 SEC23B HMMR
GNPAT DNAJC11 MRGBP ACTA2 EIF4EBP3 ECHDC1 EIF2B1 METTL22 ALDH9A1 ESF1 TGDS SLC25A10 IMPDH2 SSR1 ACD TUBG1 PTPRM NDUFB1 SLC4A1AP RBCK1 TMX1 ZPR1 MRPL46 AARS1 LAMTOR2
ZMAT3 TTLL12 CLK4 ALG8 NOL8 RWDD2B PLIN2 WARS1 SUPT20H DDX46 PAXIP1 URGCP ESD ASPN COPG1 SNF8 UTP11 ASF1B PGAM4 DNAJC24 SS18L2 DARS1 SPRY4 NAP1L4 MPHOSPH6
WDR13 MTREX SLC25A46 SPG11 POLR2E UCHL5 KIAA0319L RGL2 SOWAHC TARBP1 ZNF274 FAM3C NDRG4 NDUFS2 DDX56 CHI3L1 RABGGTA RBM42 THOP1 AP1AR MRPS31 GRPEL1 RGS5 ERLIN1 GRAMD2B
METTL25B MEN1 ORMDL2 FASTKD1 FLOT1 NOP10 GPATCH2 MAGED4B CEP170 PES1 GYS1 TRMT13 PPP1R14B WDR73 DDX3Y POP5 RAP1GDS1 OIP5 ERI2 EHBP1 PCYOX1L ZNF692 CPSF4 GMCL1 SEMA4A
MGP WASHC3 FGFR4 DERA KRT8 TLE1 MLST8 RNF40 SDR39U1 CISD1 CDC6 ECH1 DHX16 NID1 PYGL LBHD1 MEPCE HOMER1 CCL20 UAP1L1 ATP6V1D RPAP1 VCAN IMP4 ENTR1
METTL13 TERF2 SNX17 C5 NIP7 P4HB NSA2 CDC37 HADH PPA1 SEC61G NDUFB11 EBNA1BP2 LRP3 SNRNP40 CDR2L TRPV2 TP53I3 VTI1B MRPL19 PLPBP MCM10 CEBPA KIF14 TUBGCP4
PITPNM1 GPN1 NOC2L GNAS CUEDC2 SCFD1 FAM174C ACTR3B RMI1 RNF31 ATP5F1D DCTPP1 HOOK2 FN1 MCM7 ARHGAP29 SOX9 BIRC5 GPATCH1 SUCLG2 DBN1 NSMCE4A LRP10 RRM2 CEP15
MRPL4 SLBP EIF3CL LOC128125822 PIGF DCN ASPSCR1 UQCR11 NAE1 PCM1 VKORC1 RBBP4 MCM4 CHST15 CENPX DYNLL1 SLC39A4 RPH3A ARMCX3 CERK CCP110 SMAD1 MPHOSPH8 GAA GCFC2
GTF2H5 AGAP1 MCM6 CPTP AXIN1 GNA11 COA7 PCDH8 UQCRQ BFAR ATRAID YARS1 ACOT9 IVD SLF2 CCND1 FANCG SLC25A6 PCMT1 TSLIG3A CLOCK
